Organism: Homo sapiens
Source: Harmonizome dataset CMAP Signatures of Differentially Expressed Genes for Small Molecules
Set type: small molecule perturbation
Association: gene-small molecule associations by differential expression of gene following small molecule perturbation
Measurement: gene expression by microarray

Increased expression (99):
ELMO3, SCN9A, CACNA1G, EFNA3, CDKN1A, VAMP2, TMEM212, GPR183, EIF1, VIPR2, SLCO1B1, FAM13A, LILRB3, OPA3, GFPT2, NOX1, MUC3A, RHOQ, BMP7, AP1S1, VWA1, BTBD8, KDM6B, BTN3A3, DEF6,
KYNU, IFIT1, FH, ZBTB1, DDX60, ALDH4A1, RIN3, IL7, FOXO1, E2F4, KRT31, PVR, CDC42EP1, GUCY1A1, KRT20, CDKN1C, IFIH1, VLDLR, U2SURP, NDUFA5, CFAP410, CDC42BPA, IL6, IL1RAPL2, PKD1L1-AS1,
PHF20, GPC1, RGS4, BLTP3B, MTHFR, NAG18, VPS16, TGFBI, NR5A2, CPLANE1, GFER, EIF1AY, COL10A1, MAP3K5, OSMR, EMP1, THRA, COBLL1, ADAMTS3, CD82, FRMPD1, LMTK1, MINK1, EMX1, TNFRSF25,
FGL1, FUT6, ACRV1, HOXC10, FURIN, KLF12, IFI44, TSC2, FCGR2A, ZNF484, PIDD1, TRPC6, PRB1, KRT4, CITED2, FLOT2, LHX2, GNL3LP1, KLF13, H2AC4, GK, LTC4S, CSNK1E, VGF

Decreased expression (100):
- ACKR3 (atypical chemokine receptor 3)
- ACTR3B (actin related protein 3B)
- ADGRG2 (adhesion G protein-coupled receptor G2)
- ANKZF1 (ankyrin repeat and zinc finger peptidyl tRNA hydrolase 1)
- ARHGAP10 (Rho GTPase activating protein 10)
- ARMC6 (armadillo repeat containing 6)
- ATAD2B (ATPase family AAA domain containing 2B)
- AUH (AU RNA binding methylglutaconyl-CoA hydratase)
- BBOF1 (basal body orientation factor 1)
- BCL11B (BCL11 transcription factor B)
- BEND5 (BEN domain containing 5)
- BPHL (biphenyl hydrolase like)
- C1orf159 (chromosome 1 open reading frame 159)
- CIRSR (corepressor of RBPJ and splicing regulator)
- CLDN11 (claudin 11)
- CNNM4 (cyclin and CBS domain divalent metal cation transport mediator 4)
- CRADD (CARD and death domain containing adaptor protein)
- CSRNP3 (cysteine and serine rich nuclear protein 3)
- DHRS7B (dehydrogenase/reductase 7B)
- DHX57 (DExH-box helicase 57)
- DIPK1A (divergent protein kinase domain 1A)
- DLL3 (delta like canonical Notch ligand 3)
- DNAJC3 (DnaJ heat shock protein family (Hsp40) member C3)
- DYNC1I1 (dynein cytoplasmic 1 intermediate chain 1)
- FANCE (FA complementation group E)
- FBXL7 (F-box and leucine rich repeat protein 7)
- FGD6 (FYVE, RhoGEF and PH domain containing 6)
- FGF13 (fibroblast growth factor 13)
- FSTL3 (follistatin like 3)
- GABPA (GA binding protein transcription factor subunit alpha)
- GCHFR (GTP cyclohydrolase I feedback regulator)
- GJC1 (gap junction protein gamma 1)
- GNG4 (G protein subunit gamma 4)
- GPRASP3 (G protein-coupled receptor associated sorting protein family member 3)
- GTF2I (general transcription factor IIi)
- H3C8 (H3 clustered histone 8)
- HDAC5 (histone deacetylase 5)
- HOOK2 (hook microtubule tethering protein 2)
- HOXA4 (homeobox A4)
- ID1 (inhibitor of DNA binding 1)
- INO80D (INO80 complex subunit D)
- LHFPL2 (LHFPL tetraspan subfamily member 2)
- LYPD1 (LY6/PLAUR domain containing 1)
- MAP3K2 (mitogen-activated protein kinase kinase kinase 2)
- MECR (mitochondrial trans-2-enoyl-CoA reductase)
- METTL25B (methyltransferase like 25B)
- MPP1 (MAGUK p55 scaffold protein 1)
- MRPL28 (mitochondrial ribosomal protein L28)
- MRPS34 (mitochondrial ribosomal protein S34)
- MT1HL1 (metallothionein 1H like 1)
- NECAP1 (NECAP endocytosis associated 1)
- NEDD4 (NEDD4 E3 ubiquitin protein ligase)
- NNT (nicotinamide nucleotide transhydrogenase)
- NPM3 (nucleophosmin/nucleoplasmin 3)
- OAS3 (2'-5'-oligoadenylate synthetase 3)
- P2RX4 (purinergic receptor P2X 4)
- PACSIN3 (protein kinase C and casein kinase substrate in neurons 3)
- PADI1 (peptidyl arginine deiminase 1)
- PCSK7 (proprotein convertase subtilisin/kexin type 7)
- PIGL (phosphatidylinositol glycan anchor biosynthesis class L)
- PLCD1 (phospholipase C delta 1)
- PLPPR4 (phospholipid phosphatase related 4)
- PPT2 (palmitoyl-protein thioesterase 2)
- PSAT1 (phosphoserine aminotransferase 1)
- RABL6 (RAB, member RAS oncogene family like 6)
- RFX7 (regulatory factor X7)
- RNF146 (ring finger protein 146)
- S100A4 (S100 calcium binding protein A4)
- SCG5 (secretogranin V)
- SDF2 (stromal cell derived factor 2)
- SEC22A (SEC22 homolog A, vesicle trafficking protein)
- SEMA3A (semaphorin 3A)
- SERPINH1 (serpin family H member 1)
- SETD6 (SET domain containing 6, protein lysine methyltransferase)
- SLC35C1 (solute carrier family 35 member C1)
- SNAPC2 (small nuclear RNA activating complex polypeptide 2)
- SPAG1 (sperm associated antigen 1)
- SPAG4 (sperm associated antigen 4)
- SYNE3 (spectrin repeat containing nuclear envelope family member 3)
- TAF12 (TATA-box binding protein associated factor 12)
- TASP1 (taspase 1)
- TESK2 (testis associated actin remodelling kinase 2)
- TM6SF1 (transmembrane 6 superfamily member 1)
- TMEM156 (transmembrane protein 156)
- TRIM21 (tripartite motif containing 21)
- TSPAN1 (tetraspanin 1)
- UEVLD (UEV and lactate/malate dehyrogenase domains)
- USP19 (ubiquitin specific peptidase 19)
- USP5 (ubiquitin specific peptidase 5)
- VCPIP1 (valosin containing protein interacting protein 1)
- WDR18 (WD repeat domain 18)
- XPNPEP3 (X-prolyl aminopeptidase 3)
- ZFYVE21 (zinc finger FYVE-type containing 21)
- ZNF264 (zinc finger protein 264)
- ZNF34 (zinc finger protein 34)
- ZNF385D (zinc finger protein 385D)
- ZNF675 (zinc finger protein 675)
- ZNF692 (zinc finger protein 692)
- ZNF747 (zinc finger protein 747)
- ZNF862 (zinc finger protein 862)

Gene set: tribenoside-6328
